Set: Myc JoMa1 cells are pluripotent precursor cells, derived from the ne mouse GSE27159 sample 1273
Species: Mus musculus
Database: Enrichr library Gene Perturbations from GEO
Study: GSE27159
Set type: genes differentially expressed after knockdown, knockout, mutation or overexpression of the named gene
Resource: http://www.ncbi.nlm.nih.gov/geo/

Up-regulated or higher (389):
Sohlh1, Gjb3, Mt2, Hoxd9, Plscr4, Fgf7, Gm11772, Cck, Pde3b, Cap2, Wdr83os, Cdsn, B930054O08, Dio2, Rnaseh2a, Wdr83, Sema4f, Aldh1l2, Itfg1, Adrb2, Gem, Prr16, Slc2a13, Nfkbiz, Oas1a,
Ly6a, Aspn, Id2, Tph2, Dclk1, Mlf1, Agt, Nrn1, Qpct, Ifit1, Cxcl9, Reln, Ifi205, Nr4a1, Aass, Shox2, P2ry10b, Copz2, Oasl2, Gcdh, Arrdc3, Irgm2, Phyh, Asb4, Prkca,
Parp9, C1ra, Dnmt3l, Srpx2, H2-K1, Usp18, Ptpn22, Pdlim4, Gbp10, Prss35, Fuom, Gldc, Lgals3bp, Fbxo2, Emp2, Cav1, Get3, Evi2a, Gbp7, Ackr3, Eva1a, Actg2, Ptx3, Gdnf, Asf1b,
Gatm, Rem2, Mgp, Man2b1, Ecrg4, Oog1, Celf4, Irf9, Rgs4, Dtx3l, Akap12, Asb5, Npy, Bst2, Slc41a2, Cd24a, Camk2n2, Kdelr3, Sfmbt2, Fmo1, Socs2, Plac8, Cxcl12, Hspb8, Ramp2,
Mndal, Anxa8, Siah1b, Saa3, Abi3bp, Manba, Efna1, Bpifc, Dram1, Kitl, Vps35, Lpar3, Dap, Gbp3, Clcf1, D930003E18Rik, Pdzrn4, Pla2g4a, Samd9l, Dmrta2, Lypd6, LOC624295, Irf7, Ppbp, Ifit3,
Aqp5, Ankrd29, Ccdc80, Mmp14, Tmem45a, Id3, Aard, Fmod, Hgf, Mustn1, Cds1, Hspb1, Serpine1, Mcub, Hs3st3a1, F630007L15Rik, Dcaf15, Gap43, C1rb, S100a1, Pla2g5, Prr5l, Psmb8, H2-Q8, Fbln7,
Foxf1, Fads6, Tent5a, Atp10d, H2-Q6, P4ha2, Rnase4, Ifi44, Neto2, Ier2, Tlr2, Il11, Rtp4, Ccl2, Trim30a, Mylk3, Nlrc5, Prdx2, H2-Q7, Gstm2, Pxylp1, Prrx2, B3gnt9, Angptl4, Ptgs1,
Cbr2, Scara5, Lcn2, Susd1, Casp1, Lgi2, Selenop, Tnn, Dkk2, Parm1, Sphk1, Grk5, Timp3, Cd302, Smad6, Sytl2, Fbxo17, Tspan12, Mmp3, Serping1, Lgals3, Igtp, Fxyd5, Rnf125, Avil,
Ppp1r3c, Kctd8, Tnxb, Xaf1, E130014H10Rik, Cd14, Glis3, Ifi27, Cc2d1a, Plpp3, Vamp8, Col1a2, 1200016E24RIK, 9330159M07Rik, Dusp1, Ccn2, Aqp1, 9430037G07Rik, Sfrp2, Cebpd, Psmb9, Mal2, Gbp6, H2-L, Brinp3,
Mgst1, Hacd4, Cp, Gdf5, Ecm1, Cgref1, Dhx58, Tubb2a, Pdpn, Rab30, C3, Trabd2b, Rnd1, Ubl4a, Ccl7, Xdh, Tmc6, Lypd6b, Tex19.1, Higd1c, Phkb, Slco1a6, Gfpt2, Bdkrb1, Dnajb1,
Zbp1, Pkn1, Medag, Rasl12, Fam50a, Sybu, Cxcl10, Slpi, Pde8a, Myb, Smoc2, Sox2, Amhr2, S100a13, Trmt1, Siah1a, Pon3, Adamtsl4, Ccn5, Emilin2, Lrrc8e, Tmem190, Bmp2, Zdhhc14, S100a3,
Ramp1, Retreg1, Pde4b, Pate14, Aoc3, Cxcl5, Hspb6, Fst, Lox, Ifi27l2a, Npr3, Cilp, Vdr, Gbp2, Ccl5, Rad23a, Zswim4, Mmp2, Wnt5b, Phf11d, Tst, Stac2, Selenom, Fam114a1, Ranbp3l,
Rab32, Orc6, Csrp2, Gbp2b, Rbm20, Perp, Urah, Lrrc75b, Mreg, Rgs2, H2-D1, Cpne8, Il6, Mpo, Rorb, Trim12c, Slc16a2, Igfbp2, Chrdl1, Crlf1, Mfrp, Isg15, Syt13, Prg4, Alpl,
Gstt3, Gng11, Tafa2, Ehd3, Atoh8, Iigp1, Pak3, Crabp2, Creb3l1, Snx7, Osr1, Ctxn3, Gpr153, Dnaja2, Kcne4, Cnn1, Ramp3, S100a4, Nfil3, Pdgfra, 5330406M23Rik, Epgn, Ptprf, Sod3, Oasl1,
Tnfaip6, Rnf180, Ca9, Fezf1, Tac1, Angpt1, Acp3, Slc1a3, Spon2, Cbr3, Ldhb, Igfbp7, Spry3, Thy1, Mme, Lmo1, Ttc39c, Lonrf3, 2700079J08Rik, Ca5b, Igfbp4, Prex1, Masp1, Dynap, Rsad2,
Rhoj, Ece1, Ang, Cxcl1, Vgll3, Bgn, Sned1, Junb, Cd34, P2rx7, Calhm5, Apol9b, Rgs17, Ttpa

Down-regulated or lower (210):
Ror2, Tm7sf2, Nid1, Arxes1, Fibin, Gpr15lg, Lrrc8b, Gzmd, Crabp1, Cth, Col4a2, Sema5a, Pou3f1, Tdrkh, Itm2a, Tmem176b, Pgm5, AI467606, Dyrk3, Cytip, Spry1, Hoatz, Ralgps2, Idi1, B130021B11Rik,
Tubb3, Fbn2, Jag2, Cenpv, Rbpms2, Prr9, Podxl, Sox11, Mettl5, Dhcr24, Meis2, Fez1, Hoxa10, Bex1, Nap1l2, Eml4, Zcchc3, 5430421B17, Hoxc8, Mest, Adamts20, Pou3f3, Crybg2, Fap, Syt14,
Pierce1, Pde5a, Ak3, Shank3, Serpinb2, Maoa, Iqgap2, Ppp1r13b, Ahnak2, Six1, Dennd2a, Tmem51, Rbpms, Rftn1, Slc29a1, Plac1, Rhox5, Sorl1, Aif1l, Slc40a1, Mboat2, Cyp51, Smpdl3b, Plch1, Stard4,
Gpat3, Zbtb18, Hoxb5, Ctla2a, Islr, Rarb, Itga6, Fads2, Hoxb3, Hunk, Hmga1b, Fgfbp1, Ccng1, Zfp618, Foxg1, Zic1, Egr2, Hoxb5os, Mertk, Sipa1l2, Zmat3, E230008J23Rik, Nid2, Hoxb6, Scd2,
Pcdh7, Hmcn1, Stra6, Peg12, Col4a1, Adgrg6, Nrep, Dlk1, Gli2, Epha3, Pla2g7, Ank3, Igsf9, Pex11a, Rasd2, F2r, Clec1a, Tmem47, Shroom2, Acot1, Inka1, Gata6, Tfap2b, Dnm3os, Prl2c2,
Areg, Dglucy, Tnfrsf4, Mmp12, Rtkn2, Rnf128, St6galnac4, Mvd, Cdh2, Tead2, Fam169a, Csgalnact1, Pde8b, Fbxl16, Zfhx4, Stag3, Fam117a, Itgb2, Gramd1c, Klhl30, 2010204K13Rik, Slc38a4, Arg1, Sprr1a, Mcpt8,
Mt1, Flrt3, Ctla2b, Msmo1, Nrk, Amph, Slc35g1, Ifi30, Peg3, Hoxc9, Rgma, Map3k1, Tm7sf3, Arhgdib, Fndc3c1, Rgcc, Mamdc2, Bcl2l11, Eda2r, Hmgcs1, Serpina3g, 2310076G05Rik, Myh10, Lamc1, Reep6,
Dsp, Klf12, Cpm, Macroh2a2, Dnmt3a, Adgra2, Hoxa5, Nnmt, Nherf1, Hoxa9, Hoxa2, Cdh11, Hoxb8, Rbp1, Msln, Adh7, Col4a5, Gask1b, Ankrd6, Tmem176a, Sema3e, H19, Cdkn1a, Col11a1, Tspan7,
Tenm4, Cipc, Mid1ip1, Il17rd, Galnt18, Slc6a15, Hic1, Galnt12, Hpcal1, Cnr1
